Set: CRCGN016_MCF10A.TP53.M_24H:E13
Species: Homo sapiens
Database: Harmonizome dataset Carcinogenome Chemical Perturbation Carcinogenicity Signatures
Description: g-butyrolactone 98.95 um perturbation at 24 h in MCF10A.TP53.M (Carcinogenome)
Set type: small molecule perturbation
Association: gene-small molecule perturbation associations by differential expression of gene following small molecule perturbation
Measurement: gene expression by L1000 assay

Increased expression (20):
KDM5A SNAP25 DHX29 PCK2 KIF5C TLR4 MYBL2 PDLIM1 GNAI1 BZW2 INPP4B DUSP11 IKBKB AKT1 STK10 SV2B ZNF384 IQGAP1 FRS2 GSK3B

Decreased expression (19):
- SLC35F2 (solute carrier family 35 member F2)
- TXNDC9 (thioredoxin domain containing 9)
- COG2 (component of oligomeric golgi complex 2)
- PSMB8 (proteasome 20S subunit beta 8)
- NPDC1 (neural proliferation, differentiation and control 1)
- EDEM1 (ER degradation enhancing alpha-mannosidase like protein 1)
- MRPS16 (mitochondrial ribosomal protein S16)
- KIF20A (kinesin family member 20A)
- UNC50 (unc-50 inner nuclear membrane RNA binding protein)
- CHIC2 (cysteine rich hydrophobic domain 2)
- PARP2 (poly(ADP-ribose) polymerase 2)
- HLA-DOB (major histocompatibility complex, class II, DO beta)
- BASP1 (brain abundant membrane attached signal protein 1)
- E2F5 (E2F transcription factor 5)
- NGRN (neugrin, neurite outgrowth associated)
- PSMB9 (proteasome 20S subunit beta 9)
- COX5B (cytochrome c oxidase subunit 5B)
- TMEM121 (transmembrane protein 121)
- STAT1 (signal transducer and activator of transcription 1)
